Organism: Homo sapiens
Source: Harmonizome dataset Tahoe Therapeutics Tahoe 100M Perturbation Atlas
Set type: drug perturbation
Association: gene-drug perturbation associations by differential expression of gene following drug perturbation
Measurement: gene expression by RNA-seq

Increased expression (100):
GAPDH, TGFBI, FAM13A, NDRG1, ARRDC3, ELL2, ADM, KMT2E, NAMPT, CADM1, AKAP9, SLC2A1, PKM, MARCHF6, SETD5, ANKRD11, BACE2, MT1X, RNF145, PLOD1, ESYT2, ZNF292, SLC2A3, H3-3B, ERO1A,
RAB1A, UBE2H, SDC4, MYH9, POLR2A, ZNF207, UGCG, TTC3, EEF1G, PABPC1, PRKRIP1, RARS1, NFAT5, RBM39, PTPN12, ARB2A, HPCAL1, C1D, LOC112694756, ZCCHC7, RPS6, SLC6A6, SEPTIN9, HSP90AA1, HNRNPC,
MANBA, ACTN1, ELP2, WSB1, S100A9, GPBP1, ZNF395, SHB, EEF2, KCNMA1, RLF, SKIC3, NEDD4L, SNX13, XPO1, EXOC1, BHLHE40, VEGFA, KCTD9, COPB1, AVL9, AKAP13, GOLGA4, CTNND1, CSDE1,
SYNPO, ERC2, AFF4, SRRM2, CDK7, CLIP2, PMM2, AGAP1, ACBD3, DSTN, EPAS1, DPYSL2, STAT3, TNPO3, RPL36, POM121C, XPO6, RPL23, CBFA2T2, PIK3R1, CALR, SEC24B, COPA, USP33, CELF1

Decreased expression (100):
IGFBP3, FN1, CXCL8, SERPINE2, CDH13, VIM, PRSS23, COL6A3, NAV1, VCL, F3, TRIO, TIMP3, PLOD2, DPYD, COL1A2, ASPH, LOX, AHNAK, STC1, CD44, TMEM158, ROBO1, COL1A1, HSP90B1,
RAI14, ACTG1, MACF1, EXT1, COL5A1, AKAP12, ENO1, CALM2, TMSB10, DST, ARPC2, GLIS3, YWHAB, SEMA5A, PSD3, UTRN, TFPI, TPM4, RASAL2, CALU, MAP1B, KYNU, HLA-C, MAP4, ZMYND8,
TANC2, PDIA4, ZBTB20, VEGFC, BIRC6, PDIA3, HMGA2, TNS3, LAMB3, HDLBP, SOD2, AKR1B1, CALM1, RRBP1, MBD5, ITGB1, CYP1B1, PTMA, PTPRK, GBE1, P4HA2, ATRX, MXI1, STAT1, OXR1,
PCYOX1, NABP1, TMSB4X, PDIA6, FER, PALM2AKAP2, CALD1, COPB2, ARHGAP24, AFF3, ATG7, GCC2, SEL1L, MBNL1, MKI67, ROS1, SERINC3, TAS2R14, BRIP1, TUBA1B, TPM1, FBN1, ATXN1, DNAH11, ZFAND3

Gene list: OTS514_SW 1088
OTS514 perturbation in SW 1088 cell line (Tahoe Therapeutics)
